Organism: Homo sapiens
Source: Harmonizome dataset Tahoe Therapeutics Tahoe 100M Perturbation Atlas
Set type: drug perturbation
Association: gene-drug perturbation associations by differential expression of gene following drug perturbation
Measurement: gene expression by RNA-seq

Increased expression (100):
ZSWIM6, SACK1A, EXT1, TXNRD1, ARPC1B, SMURF1, B2M, MAP4K4, SGMS2, ABTB3, HSP90AA1, LMTK2, ATP2B1, MMP1, IGFBP3, RPS12, SIK3, EFNA5, ASAP1, BMP6, RPL37A, SEMA3C, TGM2, HIVEP2, RASAL2,
CD44, ABTB2, ATP2B4, ITGA2, ARIH1, AHR, RPL23, RPLP2, HSP90AB1, TXNIP, CLMP, FTL, CHST11, PDK4, MBNL1, MYOF, SEC31A, RPS27, ABLIM1, PCSK5, MED13L, GDA, RPS8, SP100, RPS3,
FMNL2, NDRG1, CSNK1A1, PPARD, QTMAN, PDXDC1, MBOAT2, KLK10, RAPGEF2, TMC5, RPL12, RPL36, NFKB1, APLP2, HDAC9, ZFAND3, RPL8, ZBTB20, ERBIN, DHRS9, RNF213, MAPK8, ASTN2, AGPAT4, RPS17,
SEPTIN9, SAMD12, PCDH7, SIPA1L1, RPL26, MT2A, SPATS2L, SAMD9, CRY1, RPL31, CREBBP, CTNNB1, RPS15, RPL37, MARCHF3, PTPRF, RPS29, RPS2, FOSB, STAT3, SON, WWC1, RPS21, LCN2, RPS23

Decreased expression (100):
- LMO7 (LIM domain 7)
- GPRC5A (G protein-coupled receptor class C group 5 member A)
- CD55 (CD55 molecule (Cromer blood group))
- ITGB1 (integrin subunit beta 1)
- FLNB (filamin B)
- F3 (coagulation factor III, tissue factor)
- PTMA (prothymosin alpha)
- ITPRID2 (ITPR interacting domain containing 2)
- LAMB3 (laminin subunit beta 3)
- AKAP12 (A-kinase anchoring protein 12)
- VCAN (versican)
- BAIAP2L1 (BAR/IMD domain containing adaptor protein 2 like 1)
- HSPA5 (heat shock protein family A (Hsp70) member 5)
- HSP90B1 (heat shock protein 90 beta family member 1)
- CEACAM6 (CEA cell adhesion molecule 6)
- ERO1A (endoplasmic reticulum oxidoreductase 1 alpha)
- AHNAK (AHNAK nucleoprotein)
- FTH1 (ferritin heavy chain 1)
- PERP (p53 apoptosis effector related to PMP22)
- LPGAT1 (lysophosphatidylglycerol acyltransferase 1)
- NPSR1 (neuropeptide S receptor 1)
- SLC35F3 (solute carrier family 35 member F3)
- TMBIM1 (transmembrane BAX inhibitor motif containing 1)
- NCOA3 (nuclear receptor coactivator 3)
- BZW1 (basic leucine zipper and W2 domains 1)
- ADAM9 (ADAM metallopeptidase domain 9)
- KRT18 (keratin 18)
- FOXO3 (forkhead box O3)
- TPM4 (tropomyosin 4)
- S100A4 (S100 calcium binding protein A4)
- SDC4 (syndecan 4)
- USP53 (ubiquitin specific peptidase 53)
- EZR (ezrin)
- CEACAM5 (CEA cell adhesion molecule 5)
- ARL6IP1 (ARL6 interacting reticulophagy regulator 1)
- ACTG1 (actin gamma 1)
- ITGB4 (integrin subunit beta 4)
- ARPC1A (actin related protein 2/3 complex subunit 1A)
- FOSL1 (FOS like 1, AP-1 transcription factor subunit)
- PLAUR (plasminogen activator, urokinase receptor)
- OGA (O-GlcNAcase)
- BCL2L1 (BCL2 like 1)
- WASF2 (WASP family member 2)
- LAMA4 (laminin subunit alpha 4)
- VCL (vinculin)
- MUC17 (mucin 17, cell surface associated)
- SMC3 (structural maintenance of chromosomes 3)
- FGD4 (FYVE, RhoGEF and PH domain containing 4)
- KIRREL1 (kirre like nephrin family adhesion molecule 1)
- COL17A1 (collagen type XVII alpha 1 chain)
- EPHA2 (EPH receptor A2)
- LDHA (lactate dehydrogenase A)
- EGFR (epidermal growth factor receptor)
- SLMAP (sarcolemma associated protein)
- HNRNPA2B1 (heterogeneous nuclear ribonucleoprotein A2/B1)
- PGK1 (phosphoglycerate kinase 1)
- CAPRIN2 (caprin family member 2)
- GFPT1 (glutamine--fructose-6-phosphate transaminase 1)
- POTEF (POTE ankyrin domain family member F)
- KCMF1 (potassium channel modulatory factor 1)
- CD59 (CD59 molecule (CD59 blood group))
- CYP3A5 (cytochrome P450 family 3 subfamily A member 5)
- ASPH (aspartate beta-hydroxylase)
- SLC20A1 (solute carrier family 20 member 1)
- HMGA1 (high mobility group AT-hook 1)
- BIRC6 (baculoviral IAP repeat containing 6)
- FAM3C (FAM3 metabolism regulating signaling molecule C)
- NPAS2 (neuronal PAS domain protein 2)
- RAD21 (RAD21 cohesin complex component)
- DSG2 (desmoglein 2)
- RBPJ (recombination signal binding protein for immunoglobulin kappa J region)
- SCD (stearoyl-CoA desaturase)
- GCNT3 (glucosaminyl (N-acetyl) transferase 3, mucin type)
- KDM3A (lysine demethylase 3A)
- UBA6 (ubiquitin like modifier activating enzyme 6)
- ITGA6 (integrin subunit alpha 6)
- MCU (mitochondrial calcium uniporter)
- PLEC (plectin)
- CD2AP (CD2 associated protein)
- NAB1 (NGFI-A binding protein 1)
- UBE2H (ubiquitin conjugating enzyme E2 H)
- CANX (calnexin)
- ARHGAP5 (Rho GTPase activating protein 5)
- SLC2A1 (solute carrier family 2 member 1)
- KRT8 (keratin 8)
- HNRNPU (heterogeneous nuclear ribonucleoprotein U)
- KANSL1 (KAT8 regulatory NSL complex subunit 1)
- EGR1 (early growth response 1)
- RCOR1 (REST corepressor 1)
- MPRIP (myosin phosphatase Rho interacting protein)
- YWHAZ (tyrosine 3-monooxygenase/tryptophan 5-monooxygenase activation protein zeta)
- ARPC2 (actin related protein 2/3 complex subunit 2)
- OPTN (optineurin)
- PATJ (PATJ crumbs cell polarity complex component)
- TBC1D8 (TBC1 domain family member 8)
- OSBPL3 (oxysterol binding protein like 3)
- HIBADH (3-hydroxyisobutyrate dehydrogenase)
- THOC2 (THO complex subunit 2)
- UBR5 (ubiquitin protein ligase E3 component n-recognin 5)
- FAM107B (family with sequence similarity 107 member B)

Gene set: 9-ING-41_AsPC-1
9-ING-41 perturbation in AsPC-1 cell line (Tahoe Therapeutics)
